BRD-K72707702
Homo sapiens, Harmonizome dataset LINCS L1000 CMAP Chemical Perturbation Consensus Signatures

Set type: small molecule perturbation
Association: gene-small molecule associations by differential expression of gene following small molecule perturbation
Measurement: gene expression by L1000 assay

Increased expression (304):
PSIP1 FBXW11 EPRS1 IQGAP1 ROBO4 OR11A1 TBX4 XCR1 NR5A1 IL33R PTBP1 OR6A2 SSTR3 ITGB1BP2 MOGS WAPL GABBR2 DHX30 MC4R PRDM14 EXOC6B SMARCA2 ZNF609 ECPAS PDZD7
TULP2 ZNF574 EEF2 MC5R CCDC47 WNK1 MIER2 CHAF1A CLTB PPBPP2 SLC25A28 MTOR DOHH SLC6A20 PLXNB3 FLNA PRPF3 ZFAND5 DMWD HNRNPU EFNA1 CCND3 MAPK8IP1 DAPK3 ZNF263
CALCB PTTG1IP GIPR SEC63 RAB35 GPR176 SLC2A4 FUS NECTIN1 TDRKH CHRM2 APOBR SPTBN5 LDHAL6B NOX3 ADAM29 FCGR1A ESM1 TNP2 RBBP6 AFG3L2 CRYBG1 CDH4 PIAS4 IL17B
NARS1 LDOC1 ETV7 DDAH1 AMBN ABCF1 JPH2 USP29 RANBP6 SCARB1 CEP164 EIF4G2 TAP2 IFNA1 OR10H2 TMEM39B SH3BP4 PRRC2A SLC22A13 OR7A10 MGAM WARS1 GPR107 KLHL18 SLC6A9
NUP188 ZRSR2 ADCY10 NUP98 OR3A3 CASR GPC1 FSHR TFE3 DESI1 SNPH TRAF2 PPM1G ZNF768 POLRMT PLXND1 IFNA21 HAUS6 TMEM109 IFNW1 URB2 KIAA1549L TNFRSF10B SEZ6L OR1E1
HNRNPA0 ATP8B3 FXR2 DRD5 ISOC1 ADAMTS7 ARF1 ARIH1 AVL9 DNAJC13 ZNF174 GON4L CIZ1 TEC ZNF81 DLGAP2 AQR ZYX RDH8 PUM3 ALMS1 MRM1 GRIN2A OR2F2 NECTIN2
RCOR1 TNFRSF10D CACNG4 ICE1 EPHB1 CDH5 COL4A2 SMCHD1 ROCK2 B3GALT1 PLXNA2 CHD2 PARP1 FANCE LHCGR CDK2 PRSS50 ZFAND3 TXNRD2 TAF15 LYZL6 SECISBP2 CDKL5 P2RY4 SPO11
CELF3 CAPN2 UCN MCM3AP E2F4 GRIN2B MARK3 CADM3-AS1 ARAF ASCC3 PNPLA6 UBQLN3 GOLGA1 KISS1 TMEM59L NTN1 ACO2 OPN1SW SRF PXN SRRM2 PRDM4 MAML1 CCT3 GCM1
AFF4 GCM2 TAF5 WIZ SLTM CCDC88C OR1D2 NDST1 APLP2 MEF2D EFCC1 PLOD3 SIGLEC6 HERC2 KDR GALNT10 ICMT KLC1 CCNA2 CAMK1G RUFY1 ASIC3 UBA5 AKT1 RIPOR2
RANBP2 MED22 GM2A ASCL3 GPRC5D YKT6 UBE3A AHCTF1 KANK1 GEMIN4 EMD DHX9 NTNG1 GNRHR ZNF471 MYBL1 QTRT2 GSK3A RRN3 TSBP1 BEGAIN SGTA TESPA1 TJP2 KDM5C
DCTD LPCAT1 RBM15 SREBF2 SLC22A6 TACR3 ZC3H7B FKRP IMPDH1 VCL CTAGE1 FBXW2 FKBP15 OGDH NEUROG3 NKX2-1 LRRC8D ACR OR1G1 TIE1 DYNC1LI1 PVT1 AP2A2 CD93 BRAP
ENG ZNF34 LRTM1 LTB4R MPPED1 ADAR CHFR NFRKB ZNF480 KCNJ4 INSRR LARP4B MDC1 LCOR LMNA SLC39A2 YWHAH-AS1 NYX RNF40 SUPT6H MTMR10 YY1AP1 ZNF510 MMRN1 MAPK8
SLC12A9 RBMY2FP FUBP3 RAVER2

Decreased expression (251):
PPIC, RPA3, GSTO1, TMEM14A, MED28, MYCBP, NDUFB3, LYRM4, IFT52, ZBTB16, TSPAN31, THBS2, COPZ2, RSRC1, PMPCB, BDH2, ZNF277, SPATA7, LINC00339, KCNK1, EVI2A, MAGEH1, RAB13, KLF9, EFCAB11,
ITGB3BP, RBX1, GTPBP8, TRIT1, RAB31, RARRES1, GMFG, SMIM8, SUMO4, SNRPD2, LPAR1, MRPS33, STX7, CDKN3, RUBCNL, HSD17B11, SMARCD3, CRADD, COQ10B, C1D, BBOF1, PFDN4, SDHAF3, CD52, MT1E,
MED18, PRPF39, ZNHIT3, COMMD8, NUBPL, SF3B5, NDUFB5, IL7, COXFA4, NUDT6, LRRC61, MTERF1, ACTR10, COA3, GGH, DECR1, NIF3L1, WASHC3, S100A13, UEVLD, METTL5, CROT, PROS1, NDUFB1, NDUFC1,
RNF170, DYNC2LI1, MRPS28, LAMTOR3, PPIH, SKAP2, DMAC2L, PSMB3, SYNDIG1, UFD1, TMEM106B, ALOX5, SIGLEC15, LSM6, FKBP3, IFT46, PFDN5, MSR1, GABRA1, GPN1, LYRM2, POLR2G, MIS18A, MS4A1, COX7B,
NDUFAB1, CIAO1, LSM1, DPH5, PSMA7, PTPRCAP, TTC33, GINS2, CD79B, ERH, BAALC, BEX1, IFT22, DNAJC22, GINS1, LIAS, SSR3, TMEM126B, TM2D1, SLA, TRAPPC2L, RPL35A, MILR1, DYNC1I1, ACYP2,
CCL17, HSBP1, RAB29, TIMM10, DGUOK, CDKAL1, SSX3, MRPL49, ARL5A, TGIF1, ANAPC10, NIPSNAP1, C3AR1, TCEAL9, PSMA6, ARL3, H2AC25, RBM3, CDKN2AIP, QRSL1, ATP5ME, SOD2, MR1, CFAP20, LDAF1,
NDUFB8, NDUFB7, BLNK, CIRBP, ECM2, TPRKB, TMEM208, LAMTOR5, BBIP1, HIKESHI, MDM2, LEPROT, TMT1A, UBE2L6, MAIP1, MRPL13, BET1, COX11, RAB40B, RNF141, ACOT13, RARRES2, LMBRD1, USP14, RNF13,
RPS29, CD58, NT5C2, SH2D1A, TMEM260, RWDD2B, CENPX, C8orf44, SGCE, RNFT2, MAN2B1, SDHC, DPM1, SKIC8, DNAJC8, SNRNP40, SNX2, NUP85, EEF1E1, MAN1A1, ARL1, ALPK3, NDUFB2, WSB1, ZNF224,
ABHD18, CYP20A1, KCNJ8, HSD17B7, SNRPN, FCGR2B, WDR70, COMMD3, TMEM231, FBN1, LY96, FZD1, MS4A4A, CTSK, ATRAID, ATP5F1E, SNRPB2, ARHGAP15, COA1, ZC2HC1A, PSMA5, RCN2, MRPL39, MAD2L1, LAIR2,
SLC35E3, LYRM9, LRRC37A3, FGA, ZFHX4, ITGAE, SPP1, ATP5MG, NDUFS4, SDC2, ZNHIT1, IFT27, FGB, CALU, ATP5F1C, MRPL48, SLC50A1, PSMB4, USE1, ATP5PD, TEAD1, DUSP22, ATP6V1G1, SNRPG, PDSS2,
PIK3IP1
